Lrrc8A-Dependent Volume-Regulated Anion Vrac GSE112730 1
Mus musculus, Enrichr library RNAseq Automatic GEO Signatures Mouse

Study: GSE112730
Set type: genes differentially expressed between conditions of a GEO RNA-seq study

Up-regulated or higher (250):
Dppa2 Amd-ps3 Arfgef3 Fbn1 Gm3642 Gm14434 Gm8603 Pclo Zfp971 Fsip2 Pramel3b Oxtr Lrrc61 Nherf1 Arhgdib Tpp1 Potefam3b Klk1b24 Zbed6 Slc7a8 Vps13c Nipbl Septin14 Plce1 Plau
Fads2 Huwe1 Tgfa Washc4 Usf3 Gm21411 Qser1 Acly Gm5174 Mmadhc Spata31 Gm38356 Etv6 Abhd3 Adcy9 Wdfy2 Cr2 Atp7a Zeb2 Smim10l1 Amotl2 Ndufv3 Gm15725 Phc3 Gm8741
mt-Nd4l Usp9x Acot1 Gm13135 Mical2 Sacs Gm9226 Tcaf1 Bltp1 Lonrf3 Tmem255a Dmxl2 Alg10 AC139131.1 Hsd3b1 Chp2 Zfp449 Gm12481 Dhcr7 Gm20775 Pkhd1l1 Vipr2 Lamc1 Wnk3 Gm45234
Xiap Gm8719 Mtcl2 Diaph2 Rpl14-ps1 Tmem176b Serinc3 B230219D22Rik Pbrm1 1700129C05Rik Spata31f1c Btbd7 Pigg Cd2ap Pcgf3 Rev3l Wnk1 Zbtb20 Lnpep Zkscan8 Slc27a6 Dbt Sema5a Lipg Prlr
Gm21092 Taf2 Gm44958 Zc3h12c Abca1 Hmgcs2 mt-Nd5 Gm3362 Enc1 Col12a1 Ddx3x Gm28539 Hbb-bs Hba-a2 Gpam Arid5b Gm12715 Lrrc37 Aqp2 Runx1t1 Bod1l Axdnd1 Zfp445 Gpt2 Zxda
Hba-a1 Rock2 Pank1 Mllt10 Gm6637 Atm Sprtn Niban1 Rpl6 Usp26 Potefam3e 1700067P10Rik Slc25a30 H2ab1 Csmd3 Gm5884 Ephx1 Kdm5a Serpina5 Stambpl1 Klk1b21 Dhcr24 Rab7 Vps13a Mageb16-ps2
Slc9b2 Efcab3 Sesn3 Tmem140 Ncoa2 Trps1 Gja1 Bend4 Zan Pdpr Zfp871 Zfp239 Potefam3d Cyp11a1 Tle4 Reps2 Cyp17a1 Zfp820 Kit Tmem156 Gm17267 Myo5a Abat Btg3 Igf2bp1
Wscd2 Lifr Med13 Hook3 Cbx3-ps7 Bmpr2 Hcfc1 Sc5d Pak1ip1 Zyg11a Rassf4 Slc38a1 Cbr2 Mmd2 Zfp982 Kcnc2 Macf1 Peg10 Gnl3l Rictor Gm5142 Rbm46 Rps16-ps2 Asb4 Prpf4b
Potefam1 Lrrc37a Gm6729 Ccp110 Gm9806 Stard9 Prss35 Hmgb2 Kif5b Spata13 Gm20867 Secisbp2l Ppp1r9a Apc Il1r1 Idh1 BC005561 Gm16270 Glce Cat Gm13597 Thoc2 Klk1b27 Plp1 Muc16
Nrk Potefam3a Lrriq1 Atad5 Nbeal1 Nfat5 GM43518 Olfml2a Potefam3c Gm28635 Lcor Casp8ap2 Baz2b Eea1 AU015836 Glb1l2 Cped1 Srsx Atrx Mecp2 Gm14569 Iars2 Csnk2a1-ps3 Gm9857 Fyco1

Down-regulated or lower (250):
1700001O22Rik, 1700018M17Rik, 1700034E13Rik, 1700056E22Rik, 4930453N24Rik, 5031439G07Rik, A930018P22Rik, Adam15, Adamts7, Adcyap1r1, Agt, Ahsa2, Angptl7, Arhgap33, Ass1, Atxn10, B4galnt1, Banf2, Bbc3, BC027072, Btbd35f5, C2cd4b, Ca4, Cacna1g, Cacnb1,
Camk2n1, Catsperz, Ccdc110, Ccdc7a, Ccdc86, Ccdc88b, Cchcr1, Ccl21a, Ccl21d, Cd164l2, Cd74, Cdc14a, Cdhr2, Celf5, Celf6, Cfap97d1, Chkb, Chrm4, Clasrp, Clcn2, Clec2m, Cnih2, Col16a1, Col27a1, Comp,
Coq8b, Cox7a2, Cox7b2, CR974586.1, Crat, Crisp2, D630003M21Rik, D830030K20Rik, Dbp, Des, Dhx34, Dkkl1, Dlgap3, Dlgap4, Dmpk, Dolpp1, Ecsit, Efcab9, Elfn2, Eno3, Erhrt-ps, Exosc5, Fam110a, Fam110d, Fbll1,
Fbln2, Fbxl13, Fhl5, Fibcd1, Foxp4, Gapdhs, Ggn, Gk2, Gm10108, Gm10123, Gm10221, Gm10340, Gm10410, Gm10647, Gm12895, Gm12896, Gm14269, Gm14590, Gm14595, GM15662, Gm18537, Gm20458, Gm20547, Gm20605, Gm20708,
Gm20749, Gm20803, Gm20806, Gm2098, GM21967, Gm2288, Gm28451, Gm2897, Gm29288, Gm3033, Gm3269, Gm3278, Gm33815, GM42742, Gm5168, Gm6158, Gm6254, Gm8226, Gm8502, GM9747, Grik5, H2-Aa, H2-DMa, H2-Q4, Hjv,
Hmcn2, Irgc, Itga2b, Kcnab3, Klk1b3, Klrb1, Lars2, Leng8, Lhb, Lin37, Lmtk3, Lrrc49, Lrrc73, Lrrc8a, Ltbp4, Map2k2, Mapk15, Mbd6, Mettl3, Mex3d, Mfap5, Mical3, Mid1, Mlf1, Mlkl,
Mmp12, Mnmip1, Muc6, Mug2, Myh11, Myzap, Ncan, Ncoa4-ps, Ncs1, Ndor1, Neurl1a, Nlrp14, Orc4, Ovgp1, Oxct2a, Oxct2b, Pabir1, Palm, Parvg, Pax1, Pgp, Phkg2, Pif1, Pld4, Plppr2,
Polr2c, Polr3c, Ppp1cc, Ppp1r42, Prr19, Prss56, Prxl2b, Psors1c2, Ptgds, Pth2, Ptp4a3, Ptpa, Pym1, Rab3ip, Retreg1, Riiad1, Rin1, Robo3, RP23-402O17.1, Rpl17-ps8, Rpl39, Rpl39-ps1, Rpl7, Rps11, Rps20,
Rrp7a, Rufy1, S100a4, Samt1d, Scarf2, Scgb2b23-ps, Sf3a2, Sft2d1rt, Shank1, Sik1, Slc2a8, Slc6a7, Slirp, Smok3b, Sorbs3, Sox1, Spa17, Spata31f1d, Spata32, Spmip10, Spocd1, Spsb3, Srcin1, St6galnac2, St8sia5,
Stard10, Stard6, Stx8, Tax1bp3, Tesk1, Tmco2, Tmco5b, Tmem254, Tmem259, Tmsb15a, Toporsl, Tpm2, Tssk6, Ttk, Tysnd1, Ubxn6, Usp49, Wdr33, Whr1, Wipi1, Xrra1, Zbtb40, Zc2hc1c, Zdhhc4, Zfp385a
